Organism: Homo sapiens
Source: Harmonizome dataset CMAP Signatures of Differentially Expressed Genes for Small Molecules
Set type: small molecule perturbation
Association: gene-small molecule associations by differential expression of gene following small molecule perturbation
Measurement: gene expression by microarray

Increased expression (97):
- AAK1 (AP2 associated kinase 1)
- ABCB4 (ATP binding cassette subfamily B member 4)
- ACAA2 (acetyl-CoA acyltransferase 2)
- ACTC1 (actin alpha cardiac muscle 1)
- ACVR1B (activin A receptor type 1B)
- ADAMTSL4 (ADAMTS like 4)
- ADD2 (adducin 2)
- AKR1C1 (aldo-keto reductase family 1 member C1)
- ANGEL2 (angel homolog 2)
- APOE (apolipoprotein E)
- APOL3 (apolipoprotein L3)
- ARC (activity regulated cytoskeleton associated protein)
- ATP10B (ATPase phospholipid transporting 10B (putative))
- ATXN2L (ataxin 2 like)
- BEX1 (brain expressed X-linked 1)
- CACNA2D1 (calcium voltage-gated channel auxiliary subunit alpha2delta 1)
- CAMSAP1 (calmodulin regulated spectrin associated protein 1)
- CCDC85C (coiled-coil domain containing 85C)
- CD200 (CD200 molecule)
- CDHR1 (cadherin related family member 1)
- CLEC4M (C-type lectin domain family 4 member M)
- COX6A2 (cytochrome c oxidase subunit 6A2)
- CPS1 (carbamoyl-phosphate synthase 1)
- CYLD (CYLD lysine 63 deubiquitinase)
- CYP2C9 (cytochrome P450 family 2 subfamily C member 9)
- CYP4F11 (cytochrome P450 family 4 subfamily F member 11)
- DMBT1 (deleted in malignant brain tumors 1)
- DOCK9 (dedicator of cytokinesis 9)
- EFNB3 (ephrin B3)
- ELL2 (elongation factor for RNA polymerase II 2)
- ERO1B (endoplasmic reticulum oxidoreductase 1 beta)
- FASTKD4 (FASTK mitochondrial RNA regulator 4)
- FEZ1 (fasciculation and elongation protein zeta 1)
- FGF6 (fibroblast growth factor 6)
- GLUD2 (glutamate dehydrogenase 2)
- GLYR1 (glyoxylate reductase 1 homolog)
- GM2A (ganglioside GM2 activator)
- GPR137 (G protein-coupled receptor 137)
- GPR15 (G protein-coupled receptor 15)
- H2AC4 (H2A clustered histone 4)
- HIC2 (HIC ZBTB transcriptional repressor 2)
- HLA-DQB1 (major histocompatibility complex, class II, DQ beta 1)
- HOXD1 (homeobox D1)
- HRH1 (histamine receptor H1)
- IL9R (interleukin 9 receptor)
- IQSEC2 (IQ motif and Sec7 domain ArfGEF 2)
- ITGB3 (integrin subunit beta 3)
- KCNK5 (potassium two pore domain channel subfamily K member 5)
- KDM8 (lysine demethylase 8 (putative))
- LAIR1 (leukocyte associated immunoglobulin like receptor 1)
- LIME1 (Lck interacting transmembrane adaptor 1)
- LPL (lipoprotein lipase)
- LPO (lactoperoxidase)
- LRRC37BP1 (leucine rich repeat containing 37B pseudogene 1)
- MAFF (MAF bZIP transcription factor F)
- MBD2 (methyl-CpG binding domain protein 2)
- MC2R (melanocortin 2 receptor)
- MDM2 (MDM2 proto-oncogene)
- MPL (MPL proto-oncogene, thrombopoietin receptor)
- MYO7A (myosin VIIA)
- NEDD4L (NEDD4 like E3 ubiquitin protein ligase)
- NUPR1 (nuclear protein 1, transcriptional regulator)
- PCDHGA8 (protocadherin gamma subfamily A, 8)
- PDK4 (pyruvate dehydrogenase kinase 4)
- PDZD2 (PDZ domain containing 2)
- PKDREJ (polycystin family receptor for egg jelly)
- PKP1 (plakophilin 1)
- PKP2 (plakophilin 2)
- PLEKHO2 (pleckstrin homology domain containing O2)
- POFUT2 (protein O-fucosyltransferase 2)
- PPP1R15A (protein phosphatase 1 regulatory subunit 15A)
- PPP4R4 (protein phosphatase 4 regulatory subunit 4)
- PRKN (parkin RBR E3 ubiquitin protein ligase)
- PSMD5 (proteasome 26S subunit, non-ATPase 5)
- PTPN11 (protein tyrosine phosphatase non-receptor type 11)
- PTPRM (protein tyrosine phosphatase receptor type M)
- RERE (arginine-glutamic acid dipeptide repeats)
- RFPL1S (RFPL1 antisense RNA 1)
- RMND5A (required for meiotic nuclear division 5 homolog A)
- ROBO4 (roundabout guidance receptor 4)
- RUNX1 (RUNX family transcription factor 1)
- SH3BP2 (SH3 domain binding protein 2)
- SIGLEC7 (sialic acid binding Ig like lectin 7)
- SPTBN2 (spectrin beta, non-erythrocytic 2)
- SRC (SRC proto-oncogene, non-receptor tyrosine kinase)
- SSTR4 (somatostatin receptor 4)
- SYT5 (synaptotagmin 5)
- TLE4 (TLE family member 4, transcriptional corepressor)
- TRA (T cell receptor alpha locus)
- TTLL7 (tubulin tyrosine ligase like 7)
- UCP1 (uncoupling protein 1)
- UPK3B (uroplakin 3B)
- USP29 (ubiquitin specific peptidase 29)
- VAV2 (vav guanine nucleotide exchange factor 2)
- VCX2 (variable charge X-linked 2)
- WIPF1 (WAS/WASL interacting protein family member 1)
- ZBTB22 (zinc finger and BTB domain containing 22)

Decreased expression (94):
- A2M (alpha-2-macroglobulin)
- ABCC4 (ATP binding cassette subfamily C member 4 (PEL blood group))
- ACBD4 (acyl-CoA binding domain containing 4)
- ADCY7 (adenylate cyclase 7)
- AKR1B1 (aldo-keto reductase family 1 member B)
- ANP32A-IT1 (ANP32A intronic transcript 1)
- APOLD1 (apolipoprotein L domain containing 1)
- ASAP1-IT1 (ASAP1 intronic transcript 1)
- BAHD1 (bromo adjacent homology domain containing 1)
- BAP1 (BRCA1 associated deubiquitinase 1)
- BFSP1 (beaded filament structural protein 1)
- BHLHE41 (basic helix-loop-helix family member e41)
- C5AR2 (complement C5a receptor 2)
- CAPN5 (calpain 5)
- CCNO (cyclin O)
- CDK3 (cyclin dependent kinase 3)
- CHKB (choline kinase beta)
- CST6 (cystatin E/M)
- DAPP1 (dual adaptor of phosphotyrosine and 3-phosphoinositides 1)
- DCAF10 (DDB1 and CUL4 associated factor 10)
- DHRS3 (dehydrogenase/reductase 3)
- DNMBP (dynamin binding protein)
- DPY19L1P1 (DPY19L1 pseudogene 1)
- ENTPD5 (ectonucleoside triphosphate diphosphohydrolase 5)
- EPHA2 (EPH receptor A2)
- FAM169A (family with sequence similarity 169 member A)
- FLRT3 (fibronectin leucine rich transmembrane protein 3)
- GATA4 (GATA binding protein 4)
- GRAMD4 (GRAM domain containing 4)
- H1-4 (H1.4 linker histone, cluster member)
- H2BC11 (H2B clustered histone 11)
- H3C8 (H3 clustered histone 8)
- HERC5 (HECT and RLD domain containing E3 ubiquitin protein ligase 5)
- HOXC11 (homeobox C11)
- HYI (hydroxypyruvate isomerase (putative))
- IFI6 (interferon alpha inducible protein 6)
- IPO8 (importin 8)
- ITPKB (inositol-trisphosphate 3-kinase B)
- KCNK12 (potassium two pore domain channel subfamily K member 12)
- KCNN4 (potassium calcium-activated channel subfamily N member 4)
- KLC2 (kinesin light chain 2)
- KLHL26 (kelch like family member 26)
- KPNA5 (karyopherin subunit alpha 5)
- LAMA3 (laminin subunit alpha 3)
- LINC00597 (long independently transcribed non-coding RNA 597)
- LOC100286895 (cell division cycle 27 homolog pseudogene)
- MACF1 (microtubule actin crosslinking factor 1)
- MATK (megakaryocyte-associated tyrosine kinase)
- MCOLN1 (mucolipin TRP cation channel 1)
- MEFV (MEFV innate immunity regulator, pyrin)
- MICAL3 (microtubule associated monooxygenase, calponin and LIM domain containing 3)
- MRPL52 (mitochondrial ribosomal protein L52)
- MYO1F (myosin IF)
- NOCT (nocturnin)
- NPFFR1 (neuropeptide FF receptor 1)
- OPA3 (outer mitochondrial membrane lipid metabolism regulator OPA3)
- OSMR (oncostatin M receptor)
- PARP12 (poly(ADP-ribose) polymerase family member 12)
- PCDHA9 (protocadherin alpha 9)
- PDE12 (phosphodiesterase 12)
- PHC1 (polyhomeotic homolog 1)
- POLL (DNA polymerase lambda)
- PRPH (peripherin)
- RAB30 (RAB30, member RAS oncogene family)
- RCAN3 (regulator of calcineurin 3)
- RFXAP (regulatory factor X associated protein)
- RHOBTB2 (Rho related BTB domain containing 2)
- RHPN1-AS1 (RHPN1 antisense RNA 1)
- RNF39 (ring finger protein 39)
- RPGRIP1L (RPGRIP1 like)
- RPRD2 (regulation of nuclear pre-mRNA domain containing 2)
- RUSC2 (RUN and SH3 domain containing 2)
- SCGB2A2 (secretoglobin family 2A member 2)
- SCN1B (sodium voltage-gated channel beta subunit 1)
- SEMA4A (semaphorin 4A)
- SH2B3 (SH2B adaptor protein 3)
- SMIM14 (small integral membrane protein 14)
- SRD5A3 (steroid 5 alpha-reductase 3)
- TAF4B (TATA-box binding protein associated factor 4b)
- TBC1D17 (TBC1 domain family member 17)
- TMEM45A (transmembrane protein 45A)
- TRAPPC14 (trafficking protein particle complex subunit 14)
- TRPV1 (transient receptor potential cation channel subfamily V member 1)
- TUBG2 (tubulin gamma 2)
- TUT1 (terminal uridylyl transferase 1, U6 snRNA-specific)
- UNC119 (unc-119 lipid binding chaperone)
- XRCC3 (X-ray repair cross complementing 3)
- ZBTB48 (zinc finger and BTB domain containing 48)
- ZNF136 (zinc finger protein 136)
- ZNF205 (zinc finger protein 205)
- ZNF219 (zinc finger protein 219)
- ZNF268 (zinc finger protein 268)
- ZNF324 (zinc finger protein 324)
- ZNF74 (zinc finger protein 74)

Gene list: tolfenamic acid-5454
